Silenced gene: PRR14
Species: Homo sapiens
Database: CM4AI KOLF21J CRISPRi Gene Perturbation Atlas, Harmonizome

Up-regulated genes (227):
ACOT1, ACTL10, ADAM7, AIFM2, AMER3, ANKS4B, ANXA8, APOBEC4, APOL1, ARHGAP44, ARHGDIB, ARL14EPL, ARMH2, ARSF, AS3MT, ASB9, ATP6V0D1, AXDND1, BBIP1, BMPER, BRF2, C1orf122, C20orf202, C5orf46, CABCOCO1,
CABP4, CACNA1S, CAPN8, CBY2, CCNA2, CCR8, CD160, CD6, CD86, CD93, CDCP2, CELA1, CENPA, CES3, CFI, CH25H, CHAD, CHD9, CIMIP2B, CLCA1, CLEC12A, CLEC18C, CLEC19A, COXFA4L2, CPA2,
CPSF4L, CREB3L3, CSNK2A2, CSTF2, CTDSP2, CTNNB1, CTXND1, CUL2, CYP1B1, DISP3, DNAAF1, EDN3, EFR3B, EIF2B1, ELMO3, EVC, F2RL3, F5, FARP2, FIGNL2, FYCO1, FZD1, GATA6, GBA3, GC,
GCSAM, GREB1L, GRIN2B, GYPB, H1-8, H4C12, HAMP, HBA1, HKDC1, IDI2, IFITM10, IL12A, IL17REL, IL31RA, IL36R, IMPG1, ITGAV, ITGAX, KAT6B, KCNS1, KHDC3L, KIAA1191, KIF3C, KLHL5, KMO,
KPNA2, KRT78, KRTAP10-5, KRTAP5-5, LAMB3, LDHC, LHFPL7, LHX5, LORICRIN, LRRC38, LRRC43, LTK, LY6G6C, LYPLAL1, MAGEC3, MATK, MC5R, MGP, MILR1, MORC1, MYEOV, MYH15, MYL10, MYOM1, MYOM2,
NANOGNB, NEIL2, NFATC1, NKX6-1, NOG, NPIPA9, NRBF2, NSMCE1, NTRK1, NTRK2, NUTM2B, OR14J1, OR4D9, OR4E2, OR51L1, OR5V1, OTOP2, OTOP3, OXCT2, P2RX2, PAX8, PBK, PCDHGA12, PDCD6IP, PDZD9,
PGPEP1L, PHOX2A, PHTF2, PLA2G4A, PLA2G5, PLK1, PLN, PNPLA1, PRG2, PRICKLE4, PTGER1, PTGES3L, PTH2, PTTG2, RAB36, RAB6C, RASSF1, RFPL3, RIBC1, RIMBP2, RPS19BP1, RUMY4, S100A5, S100G, SAMD7,
SBSN, SELE, SERPINB3, SIX3, SLC15A5, SLC22A24, SLC25A45, SLC2A3, SLC5A2, SLCO1B1, SMIM35, SOX18, SP6, SPDEF, SPDYE16, SPMIP3, ST3GAL3, SULT2A1, SVIL, SYNE3, TCF7, TENT5D, THEMIS, THPO, TLR4,
TMEM204, TMLHE, TMOD4, TNFAIP2, TNFRSF14, TPSG1, TRAF6, TRIM50, TRIM67, TRPC5OS, TXNDC9, UBE2Q1, UNC5D, UST, UTS2, VN1R1, WNT7B, WNT8B, YAF2, YPEL4, ZAN, ZC3H12D, ZFR, ZNF257, ZNF667,
ZPLD1, ZSCAN31
